Organism: Homo sapiens
Source: CM4AI KOLF21J CRISPRi Gene Perturbation Atlas, Harmonizome

Up-regulated genes (239):
BAP1, PTTG1IP, VCX3B, SLC45A2, TBC1D3I, PCDHGB2, GSTT4, GOLGA6B, GRIN3B, LRRTM2, NCBP2L, SALL3, GPAT2, ANKRD30A, SLC7A4, C1orf162, SPINT4, SSX1, PGLYRP2, ALDH3A1, TTC9B, VXN, NRIP1, ZFP36, MED12L,
LOC124902436, SMPX, SYCP1, NANOGNB, LYZ, CALHM3, TUBB1, TUBAL3, LGALS4, ITGB2, FOXC2, FPR2, CERKL, ADTRP, DNAH1, TRIM55, LRRC43, EIF3G, ELFN2, ANXA1, ZNF727, SLC35G5, GALNTL5, GIPC3, IHO1,
COX6A2, KHNYN, ANKRD12, DPP8, SCIN, TAS1R2, PRSS21, ANKRD55, TEX22, CLXN, KCNRG, CIRSR, KLK9, DNAAF19, DLG1, RPS5, MYO16, MED25, ASCL1, GMFG, TNFRSF6B, MYO1A, OR12D2, TRADD, S100G,
TNFRSF10C, PNMA6F, C4orf33, ENPP4, VMO1, TNPO2, SRPK3, C1orf210, PGA5, SPINK4, BEX2, ZP2, NTMT2, GOSR2, HLX, PLRG1, ZNF662, BSX, KLHL30, PRR15L, AP3M2, SAPCD1, NAA16, RHOQ, AQP3,
SPRR1B, BCHE, FABP12, UBR7, NPM1, CIMAP2, ASPDH, CABP4, PSMA8, HUS1B, MEIKIN, STRIT1, ESRP2, ERCC1, FOSB, CDK4, HLA-F, CTF1, C2orf66, FOLR2, CCDC187, PDCD1LG2, EIF4A1, PNPLA1, BIRC3,
SLC6A13, DPPA3, TRPM5, H2BC12L, AVP, C7, LHB, CCDC116, DLX2, CCNI2, THSD8, NDUFA3, EPGN, ANKRD33, C1QTNF1, IRF1, WNT16, TMEM52B, ST18, RFX6, TOP1, APOF, NAGK, NPHP1, WDFY2,
PDE6C, PTGIR, ZAR1, PCDHA11, C17orf107, CHST5, ZCCHC17, EXOC3L1, IL32, BTK, DCDC1, MR1, NVL, XPNPEP3, AQP9, CPA3, INSRR, SEC14L4, PTGS2, C1QTNF9B, UNC13C, EZHIP, EXOC3, GRK7, PNOC,
ZNF81, FAM156B, FBXO30, SPG21, LECT2, DCAF4L1, RUNX3, CEP295NL, RO60, SLC46A2, PROM2, CD8A, BNIPL, PSORS1C1, CFHR5, SUN3, RSKR, SLC5A7, CHRNB3, DENND5A, ALLC, CEACAM8, OTUD6A, SLC25A43, TNFRSF13B,
LSMEM1, GJA3, UROC1, PLA2G1B, SP1, GPR62, FRAT2, SYNC, TRABD, GDF9, WDR44, SPAM1, TFF2, GALNTL6, ALPK2, RNF17, FAM9C, ZC3H12D, LILRB3, LRRC36, BUD31, C13orf46, MDFIC2, ACY3, IFI44L,
SERPINB8, TNFRSF19, RBM8A, BRDT, PKHD1L1, TBC1D26, TDRD10, VMAC, JDP2, OR5B12, NTSR2, TAS2R5, SPA17, NECAB1

Silenced gene: C5orf24
